SA-103013
Homo sapiens, Enrichr library LINCS L1000 Chem Pert Consensus Sigs

Set type: genes differentially expressed after treatment with a drug or compound
Resource: https://maayanlab.cloud/sigcom-lincs/#/Download

Up-regulated or higher (248):
GBP1, SFRP1, HSPH1, PLAAT4, LAMB1, NT5E, MT1X, PLCB4, AREG, NETO2, GREB1, BCHE, FRZB, ENC1, FGL2, PLSCR3, SEZ6L2, SMURF2, HEPH, RFC3, RGS4, RTN1, GAS1, TMPRSS2, SMC2,
TOPORS, CLEC11A, TMEM158, CXCL10, PARP2, LGALS2, PCNA, RAB33A, LDOC1, COL10A1, C1QBP, PPP1R13B, KIF2A, PRAME, RBM47, PDE8B, CDC42EP3, MAGEA12, CMAS, TP53I3, HMMR, ELAVL4, RACGAP1, CDKN2C, MANSC1,
CCNB2, MINPP1, CDH1, TOP2A, NLGN4X, GALC, PODXL, TYMS, PSCA, KRT7, CEACAM6, FBP1, MARCKSL1, ASB9, TSC22D2, NDRG2, GDF15, SUCLG2, TGFB1I1, DIO2, MCUB, POP5, CTSH, NR2F2, MEIS2,
PHLDA2, YEATS4, OLFM4, RNF167, C3, ADGRF5, LY75, MT1H, PROS1, GCG, ZNF226, SHC1, PPOX, AGRN, PRPS2, THBS1, ATP6V1D, DLK1, P2RX5, CXCL9, PTTG1, AMIGO2, F2R, MAGEA3, TRIM28,
ICAM1, GCH1, KYNU, TENT5C, ZNF580, AHR, DPY19L1, COL4A6, KCNN2, KRT81, GALNT12, CALD1, CPS1, PLCL1, DPYD, EXT2, HOXC6, HMG20B, SPOCK1, CCNB1, TAX1BP3, HOOK1, LGR5, GNA14, ESR1,
RRM2, CKS1B, CDC20, BAZ1A, PDE10A, LYN, BASP1, NSG1, PTGER4, MAD2L1, ICAM4, DIO1, HSD11B2, PLAT, ARHGDIB, GREM1, FBXO11, GTPBP8, FANCL, WT1, MELK, MYRIP, MMP9, SGK1, FGFR3,
GRIA2, ABCG2, TSPAN4, TPPP3, CHGB, TBXA2R, AEBP1, ADD3, CAMK2N1, PLAC8, ZFPM2, IFI16, EPHX2, GUCY1A1, CLIC2, MMP12, TRIM2, IGF2BP3, PDE2A, TOR3A, POGLUT1, EFNB3, RGS1, TMPO, GPD1L,
RPS4Y1, CEP83, ALDH9A1, GUCY1B1, ITPR1, CCN1, SELENBP1, CYP27B1, HOPX, LSM5, ADAT1, MAGEA6, SLCO1B3, XPO7, ADAMDEC1, CD93, SUV39H1, SCPEP1, A2M, CXCL12, RGS5, ZWINT, GNPTAB, MMP11, ARF6,
SRC, CPM, SDC1, JPT1, MPRIP, JAK2, NPY1R, UBE2C, DHRS11, MT1G, PLAU, TMEM223, GPRASP1, RARRES1, CTSS, MT1F, CDK1, CAST, CSRP1, LY6E, ATF5, ATOX1, QPCT, STX1A, FBXO21,
CD200, PBLD, PEG3, VDR, NUP85, PBX1, TMEM255A, CPOX, RIMS3, RNF128, MDK, FABP1, CDH3, NELL2, PACSIN3, CYP4B1, FABP6, GNG12, ZBTB10, LMO2, PARM1, NEK2, DAAM1

Down-regulated or lower (247):
PSD4 TSPAN8 LAMP3 FBXO2 ZIC1 TATDN2 AKR1B10 ALPK3 CDC25B AGAP1 BTG1 THEMIS2 IFRD1 ZNF395 CIDEC PGD AKR1C3 ACTC1 ID4 ODC1 CPA3 HEBP2 KCTD5 NFATC3 IGFBP6
IL17RB GPX7 SETD5 SCRG1 RAB8A LTB SASH3 FADS3 DHDDS TTN BHMT2 PRDX1 CP ZBTB18 FN1 CHI3L1 GPX3 CHAC1 FST SORBS1 ANXA1 IGHMBP2 SNX7 SLC1A3 SMARCD3
KAZN STAB1 LEP G6PD UPF1 DDIT3 PLPP3 CFB LRRN3 ABCC1 JAG1 TNFRSF1B SIX1 FABP4 DNAJC7 CUEDC1 LMO3 CLU AGT LPL PIEZO2 SERTAD2 FGFR1 MGLL CKM
IDI1 PTN MB WIPI1 ARHGEF12 VPS72 VWF LPIN1 VNN2 ASNS ABCC3 AUTS2 COL9A3 EMP1 JAK1 TUT7 FOXC1 NRCAM KHDRBS3 GPX4 ARHGEF6 CDV3 SELENOP SYBU WNT5B
FBLN2 HP DEPP1 TGFA PIP ACSL1 RHOB NQO2 CEMIP FABP7 THBS4 SOX9 MAP1A OXA1L EZH1 FHL1 IMPA2 POPDC3 TUBB2A KDELR3 SIK3 RBP4 MYBPC1 NFATC1 YBX3
ERBB4 KLHL21 ATF3 CD36 FEZ1 DEFB1 HMGCS1 TWIST1 SYNM SLC7A11 ISG15 TIMP4 NMRK1 CFD PLIN1 SC5D SLC12A7 PGGHG TENT5A MCUR1 BCAT1 PRDX2 PLA2G15 ADIPOQ NFKB2
CHST15 ID1 FBN2 S100P C3AR1 TRIM29 TF TXNDC9 SYNE2 TTC39A FAM117A UCHL1 RCBTB2 PGC NCF4 HS3ST2 ATP6V1G1 LYPD1 IL1R1 LEPR GRK2 MCOLN1 ABHD3 CRLF1 CALCA
MYO9B SKAP1 HLA-C CDK6 CADM1 FAM107A STK38 MMP7 NSMF PBX3 CHMP4A GPI FAM110B NDUFA8 GOT1 KRT23 LSM1 SOWAHC CAV2 POSTN TLR4 PTX3 EPHA3 MAOA BHLHE40
CD52 HMOX1 ATF4 PAFAH1B1 CHRNA1 AKR1C1 SCD CDO1 SLPI SLC16A6 ZNF589 PDE4DIP HLA-B ATP1A2 CTSG CLDN10 CLEC3B MAOB QKI COL6A1 BPIFA1 RNF13 TALDO1 RUNX1 CES1
LCN2 RGCC COL1A2 ABHD4 LIF DOCK9 TNK2 MSRB1 SH3BGR MAP1LC3B GNB1 ASAP3 HEY1 KCNAB2 GLUL TNIP1 AKR1C2 KRT14 ELN CRYAB PILRB SERPINB2
